blebbistatin-954
Homo sapiens, Harmonizome dataset CMAP Signatures of Differentially Expressed Genes for Small Molecules

Set type: small molecule perturbation
Association: gene-small molecule associations by differential expression of gene following small molecule perturbation
Measurement: gene expression by microarray

Increased expression (97):
- YY2 (YY2 transcription factor)
- FMOD (fibromodulin)
- AKAP17A (A-kinase anchoring protein 17A)
- CENPO (centromere protein O)
- FANCA (FA complementation group A)
- GRK3 (G protein-coupled receptor kinase 3)
- CACNA1H (calcium voltage-gated channel subunit alpha1 H)
- THRAP3 (thyroid hormone receptor associated protein 3)
- KATNB1 (katanin regulatory subunit B1)
- SLC12A6 (solute carrier family 12 member 6)
- STRN (striatin)
- METTL5 (methyltransferase 5, N6-adenosine)
- GLIPR1 (GLI pathogenesis related 1)
- LTBP4 (latent transforming growth factor beta binding protein 4)
- WAS (WASP actin nucleation promoting factor)
- UBOX5 (U-box domain containing 5)
- SPINK5 (serine peptidase inhibitor Kazal type 5)
- PHF14 (PHD finger protein 14)
- CDKAL1 (CDKAL1 threonylcarbamoyladenosine tRNA methylthiotransferase)
- PI4KB (phosphatidylinositol 4-kinase beta)
- HMGCS1 (3-hydroxy-3-methylglutaryl-CoA synthase 1)
- KCNK15 (potassium two pore domain channel subfamily K member 15)
- PAPOLA (poly(A) polymerase alpha)
- MVP (major vault protein)
- NFS1 (NFS1 cysteine desulfurase)
- IRAK4 (interleukin 1 receptor associated kinase 4)
- MZT2B (mitotic spindle organizing protein 2B)
- IFT38 (intraflagellar transport 38)
- CRYBG3 (crystallin beta-gamma domain containing 3)
- CFLAR (CASP8 and FADD like apoptosis regulator)
- ZNF79 (zinc finger protein 79)
- BIK (BCL2 interacting killer)
- PVT1 (Pvt1 oncogene)
- SMTN (smoothelin)
- USP36 (ubiquitin specific peptidase 36)
- SREBF2 (sterol regulatory element binding transcription factor 2)
- PSTPIP2 (proline-serine-threonine phosphatase interacting protein 2)
- EVA1B (eva-1 homolog B)
- MBD1 (methyl-CpG binding domain protein 1)
- CYRIB (CYFIP related Rac1 interactor B)
- LARP7 (La ribonucleoprotein 7, transcriptional regulator)
- KLHL22 (kelch like family member 22)
- HIGD2A (HIG1 hypoxia inducible domain family member 2A)
- ARHGEF4 (Rho guanine nucleotide exchange factor 4)
- NDRG2 (NDRG family member 2)
- BAZ2B (bromodomain adjacent to zinc finger domain 2B)
- OASL (2'-5'-oligoadenylate synthetase like)
- JUN (Jun proto-oncogene, AP-1 transcription factor subunit)
- PLD2 (phospholipase D2)
- IKZF5 (IKAROS family zinc finger 5)
- PRLR (prolactin receptor)
- ATXN1 (ataxin 1)
- CTDP1 (CTD phosphatase 1)
- NGLY1 (N-glycanase 1)
- PAQR6 (progestin and adipoQ receptor family member 6)
- AKAP13 (A-kinase anchoring protein 13)
- PIP5K1A (phosphatidylinositol-4-phosphate 5-kinase type 1 alpha)
- PPP3R1 (protein phosphatase 3 regulatory subunit B, alpha)
- SUN2 (Sad1 and UNC84 domain containing 2)
- ZFX (zinc finger protein X-linked)
- MYO9B (myosin IXB)
- CACNA1A (calcium voltage-gated channel subunit alpha1 A)
- RAB32 (RAB32, member RAS oncogene family)
- HSD17B11 (hydroxysteroid 17-beta dehydrogenase 11)
- ABCD1 (ATP binding cassette subfamily D member 1)
- KIAA0319L (KIAA0319 like)
- EPB41L5 (erythrocyte membrane protein band 4.1 like 5)
- PEX26 (peroxisomal biogenesis factor 26)
- FGD1 (FYVE, RhoGEF and PH domain containing 1)
- MPP3 (MAGUK p55 scaffold protein 3)
- MPI (mannose phosphate isomerase)
- ABCC1 (ATP binding cassette subfamily C member 1 (ABCC1 blood group))
- SYT12 (synaptotagmin 12)
- SIK2 (salt inducible kinase 2)
- PER1 (period circadian regulator 1)
- TAF1C (TATA-box binding protein associated factor, RNA polymerase I subunit C)
- LAIR1 (leukocyte associated immunoglobulin like receptor 1)
- LRP2 (LDL receptor related protein 2)
- RPGRIP1L (RPGRIP1 like)
- ATF3 (activating transcription factor 3)
- INHBE (inhibin subunit beta E)
- RABGAP1 (RAB GTPase activating protein 1)
- NEB (nebulin)
- SLC9A1 (solute carrier family 9 member A1)
- FURIN (furin, paired basic amino acid cleaving enzyme)
- PGR (progesterone receptor)
- MTERF4 (mitochondrial transcription termination factor 4)
- RIGI (RNA sensor RIG-I)
- THBD (thrombomodulin)
- ZSCAN26 (zinc finger and SCAN domain containing 26)
- MCM3AP (minichromosome maintenance complex component 3 associated protein)
- SLC6A8 (solute carrier family 6 member 8)
- GFPT2 (glutamine--fructose-6-phosphate transaminase 2)
- HMGXB3 (HMG-box containing 3)
- LPIN1 (lipin 1)
- CD24 (CD24 molecule)
- DNMT3A (DNA methyltransferase 3 alpha)

Decreased expression (99):
- SNUPN (snurportin 1)
- LY6G5C (lymphocyte antigen 6 family member G5C)
- LRP3 (LDL receptor related protein 3)
- PIGZ (phosphatidylinositol glycan anchor biosynthesis class Z (Gwada blood group))
- ACTR8 (actin related protein 8)
- BCL9 (BCL9 transcription coactivator)
- ANKRA2 (ankyrin repeat family A member 2)
- ACVR2B (activin A receptor type 2B)
- MIS18BP1 (MIS18 binding protein 1)
- ORAI3 (ORAI calcium release-activated calcium modulator 3)
- TRIM5 (tripartite motif containing 5)
- CPAP (centrosome assembly and centriole elongation protein)
- ERMAP (erythroblast membrane associated protein (Scianna blood group))
- RIPK4 (receptor interacting serine/threonine kinase 4)
- NCAPH (non-SMC condensin I complex subunit H)
- METTL25B (methyltransferase like 25B)
- TIMM22 (translocase of inner mitochondrial membrane 22)
- MFSD12 (major facilitator superfamily domain containing 12)
- MVD (mevalonate diphosphate decarboxylase)
- HSPA1L (heat shock protein family A (Hsp70) member 1 like)
- QTRT2 (queuine tRNA-ribosyltransferase accessory subunit 2)
- TUBA3D (tubulin alpha 3d)
- EHD3 (EH domain containing 3)
- TRMT61B (tRNA methyltransferase 61B)
- HPSE (heparanase)
- KIAA0232 (KIAA0232)
- ATG9A (autophagy related 9A)
- DIP2A (DIP2 acetate--CoA ligase A)
- ABLIM3 (actin binding LIM protein family member 3)
- TMUB2 (transmembrane and ubiquitin like domain containing 2)
- PCDHB3 (protocadherin beta 3)
- STT3A (STT3 oligosaccharyltransferase complex catalytic subunit A)
- H2AC11 (H2A clustered histone 11)
- SF3A2 (splicing factor 3a subunit 2)
- SLC39A4 (solute carrier family 39 member 4)
- ADPRM (ADP-ribose/CDP-alcohol diphosphatase, manganese dependent)
- ZNF226 (zinc finger protein 226)
- EHHADH (enoyl-CoA hydratase and 3-hydroxyacyl CoA dehydrogenase)
- WDR46 (WD repeat domain 46)
- QTRT1 (queuine tRNA-ribosyltransferase catalytic subunit 1)
- CCDC88C (coiled-coil and HOOK domain protein 88C)
- BCORL1 (BCL6 corepressor like 1)
- RAMP1 (receptor activity modifying protein 1)
- SETD3 (SET domain containing 3, actin N3(tau)-histidine methyltransferase)
- LYPD1 (LY6/PLAUR domain containing 1)
- TMEM260 (transmembrane protein 260)
- ZBTB39 (zinc finger and BTB domain containing 39)
- MUM1
- COG4 (component of oligomeric golgi complex 4)
- USP5 (ubiquitin specific peptidase 5)
- MTA2 (metastasis associated 1 family member 2)
- PHC2 (polyhomeotic homolog 2)
- TNS3 (tensin 3)
- PLEKHB1 (pleckstrin homology domain containing B1)
- TMEM254 (transmembrane protein 254)
- ASB9 (ankyrin repeat and SOCS box containing 9)
- BOLA1 (bolA family member 1)
- TNRC6B (trinucleotide repeat containing adaptor 6B)
- DNAL4 (dynein axonemal light chain 4)
- PXMP4 (peroxisomal membrane protein 4)
- ZNF552 (zinc finger protein 552)
- ZNF574 (zinc finger protein 574)
- URGCP (upregulator of cell proliferation)
- SLC35C1 (solute carrier family 35 member C1)
- BBC3 (BCL2 binding component 3)
- DHRS3 (dehydrogenase/reductase 3)
- BPGM (bisphosphoglycerate mutase)
- C21orf91 (chromosome 21 open reading frame 91)
- TEX264 (testis expressed 264, ER-phagy receptor)
- ATAD5 (ATPase family AAA domain containing 5)
- H2BC10 (H2B clustered histone 10)
- BTBD2 (BTB domain containing 2)
- ARMC6 (armadillo repeat containing 6)
- PP14571
- EFHD2 (EF-hand domain family member D2)
- FMO4 (flavin containing dimethylaniline monoxygenase 4)
- KDM5C (lysine demethylase 5C)
- RIBC2 (RIB43A domain with coiled-coils 2)
- BRAF (B-Raf proto-oncogene, serine/threonine kinase)
- CCNT1 (cyclin T1)
- RTL10 (retrotransposon Gag like 10)
- DDX31 (DEAD-box helicase 31)
- TMPRSS3 (transmembrane serine protease 3)
- FOXD1 (forkhead box D1)
- ZBTB3 (zinc finger and BTB domain containing 3)
- IRF7 (interferon regulatory factor 7)
- CNPY3 (canopy FGF signaling regulator 3)
- ALDOC (aldolase, fructose-bisphosphate C)
- TTF2 (transcription termination factor 2)
- POMGNT1 (protein O-linked mannose N-acetylglucosaminyltransferase 1 (beta 1,2-))
- CCNE1 (cyclin E1)
- CD151 (CD151 molecule (Raph blood group))
- CHPF (chondroitin polymerizing factor)
- BEX4 (brain expressed X-linked 4)
- TRAPPC6A (trafficking protein particle complex subunit 6A)
- NT5E (5'-nucleotidase ecto)
- FOXRED2 (FAD dependent oxidoreductase domain containing 2)
- MAP6D1 (MAP6 domain containing 1)
- ZNF611 (zinc finger protein 611)
